BRD-K15478534
Homo sapiens, Harmonizome dataset LINCS L1000 CMAP Chemical Perturbation Consensus Signatures

Set type: small molecule perturbation
Association: gene-small molecule associations by differential expression of gene following small molecule perturbation
Measurement: gene expression by L1000 assay

Increased expression (56):
NFATC3, H1-6, SCRN1, SPP2, SDS, IGFLR1, STAB2, SERPINA4, DENND6B, CD40LG, ZG16, TAS2R4, ENO3, CD163, SLC34A1, HINT1, PZP, GINS2, RWDD1, SLC22A1, NRG1, CXCR3, FRMD1, REEP5, FTCD,
APOF, FCGR2B, KLKB1, PSME1, GNMT, C2orf72, CLEC1B, STAB1, TSPAN14, EFR3B, FSTL4, CNOT2, LAIR2, DNASE1L3, KLRD1, IL13, DNAJC2, TAT, NHEJ1, SLN, CLEC4M, SIGLEC7, GAPDH, CD5L, ITIH1,
AKR1D1, H2AC13, RELN, MT1X, C1orf174, MASP1

Decreased expression (61):
FASTKD5, ASB4, MSH4, CDH12, CHM, DDX25, ZBTB33, TBC1D22B, KIAA0586, SPINT2, NEK9, SPHK2, SPATA31F2P, ADRA1B, SCD, FADS1, CHST1, SPOCK3, LRFN3, MAP7, OTUB2, APOBEC1, PAPOLB, EXD2, SACK1E,
ZDHHC6, FEZF2, TMEM156, CX3CL1, PCDHGB6, IDH3B, HNRNPA3P1, SLC5A12, KCNV1, RAPGEF4, ZDHHC3, AGPS, HS3ST3A1, TRMT44, STXBP1, BTBD8, PRKD1, BEX1, BTBD3, CDKL1, MYH7B, GABRB3, LDLR, NDUFS2, STYK1,
RFPL1S, AGBL3, CLDN18, FAM149B1, SCNN1A, DHCR24, FGF12, INVS, ZNF155, LBX1, ACAD10
